Organism: Homo sapiens
Source: Enrichr library LINCS L1000 Chem Pert
Set type: genes differentially expressed after treatment with a drug or compound
Resource: https://clue.io/

Up-regulated or higher (29):
- CXCL5 (C-X-C motif chemokine ligand 5)
- CXCL12 (C-X-C motif chemokine ligand 12)
- PAPSS2 (3'-phosphoadenosine 5'-phosphosulfate synthase 2)
- SLC1A4 (solute carrier family 1 member 4)
- QKI (QKI, KH domain containing RNA binding)
- H2BC8 (H2B clustered histone 8)
- TSPYL5 (TSPY like 5)
- MAN1A1 (mannosidase alpha class 1A member 1)
- COMP (cartilage oligomeric matrix protein)
- TENT5A (terminal nucleotidyltransferase 5A)
- HSPA6 (heat shock protein family A (Hsp70) member 6)
- UGCG (UDP-glucose ceramide glucosyltransferase)
- HSPA2 (heat shock protein family A (Hsp70) member 2)
- STC2 (stanniocalcin 2)
- H1-2 (H1.2 linker histone, cluster member)
- GJA1 (gap junction protein alpha 1)
- CDKN2C (cyclin dependent kinase inhibitor 2C)
- IGKV4-1 (immunoglobulin kappa variable 4-1)
- FCGBP (Fc gamma binding protein)
- HERPUD1 (homocysteine inducible ER protein with ubiquitin like domain 1)
- ABHD4 (abhydrolase domain containing 4, N-acyl phospholipase B)
- EFEMP1 (EGF-like fibulin extracellular matrix protein 1)
- CHMP6 (charged multivesicular body protein 6)
- GAS6 (growth arrest specific 6)
- SLC1A1 (solute carrier family 1 member 1)
- DNAJB1 (DnaJ heat shock protein family (Hsp40) member B1)
- QPRT (quinolinate phosphoribosyltransferase)
- TSPAN13 (tetraspanin 13)
- QPCT (glutaminyl-peptide cyclotransferase)

Down-regulated or lower (47):
ADRB2, ALDH7A1, AREG, CCND2, CD9, CEBPD, CRYBG1, DDIT4, DUSP1, EGR2, EGR3, ELK3, ETS2, F2R, F3, FERMT1, FKBP5, G0S2, GEM, HES1, HMGA2, ID1, IER3, IFI16, IGFBP7,
JAG1, KLF6, KRT14, KRT17, MME, MYC, NFKBIA, NPY, NR2F1, PDGFA, PHLDA1, PLAT, S100A2, SDC4, SELENOP, SERPINE1, SLC25A6, TBX2, TGIF1, TIPARP, ZFP36L1, ZFP36L2

Set: LJP005 MCF10A 3H-NVP-AUY922-1.11
